CPC006 SKMEL28 6H-parthenolide-20.0
Homo sapiens, Enrichr library LINCS L1000 Chem Pert

Set type: genes differentially expressed after treatment with a drug or compound
Resource: https://clue.io/

Up-regulated or higher (83):
ABHD5 ADD3 ADRB2 AGO2 AP3S2 APOE ARFGAP1 ARL6IP1 ATP8B4 AURKA BCLAF1 BIRC3 BTF3P11 C11orf71 C1orf116 C2orf42 C6orf62 CALM1 CALU CCDC59 CCR3 CEP104 CYP51A1 DGCR11 DICER1
DNASE2 DSG2 EGFR ERG FOXC2 FUBP1 GCFC2 GFPT2 GJB3 GK2 H4C4 HNF4G HOMER2 HSP90B1 HSPH1 HTR3A IGHM IL6ST INKA2 ITCH ITM2B KBTBD11 KCND3 KLHL26 LOC100170939
MELK NFIB NOC2L NOX4 NPAS1 NPTN NPTX1 NR0B1 NR0B2 NTRK2 NUMA1 ODR4 P4HA2 PHGDH PLXDC1 PPCDC PRCP PRPF18 PTPRF QTGAL RAB27A RAD50 RNGTT RPAP1 SFN
SGF29 TLCD3A TOMM70 UBOX5 UTP14A VAV3 ZBTB3 ZNF821

Down-regulated or lower (73):
CACNB1, API5, COPS7B, ADRB3, ABHD2, ASAP3, ADRA1A, CAPG, AMACR, FUT9, ASB4, CD40, BAMBI, CA14, CARMIL1, COPS8, ENDOU, CCDC121, GYS1, ARHGAP6, JADE2, CLDN7, FAM234B, FAM53B, PCM1,
DKC1, GUCY1B2, AK2, AHNAK, HNRNPH2, AQP1, ADCY9, ERBB3, ANKRD26, FAM153A, BHLHE40, ADAM10, CYP2A7, ATP2B1, CD84, SH3BP5, ARHGAP28, SUV39H1, PKLR, CPS1, ASXL2, AKR1C1, KNG1, RLBP1, GUF1,
TACC2, CCL19, BBIP1, FAM149B1, DNMT1, CYP2J2, CAMSAP1, BICD1, BLVRA, IL16, AURKA, STK10, PPP2R3C, NPR2, APEH, OTOF, ATP6V0E1, IPO7, NGRN, CLN5, DOCK9, HDAC6, NPAT
